# CPC006 A549 6H-pkcbeta inhibitor-10.0

Organism: Homo sapiens
Source: Enrichr library LINCS L1000 Chem Pert
Set type: genes differentially expressed after treatment with a drug or compound
Resource: https://clue.io/

Up-regulated or higher (41):
ALDH7A1 ANXA11 AOX1 APEH ARHGAP28 ARHGEF3 ARID4B ATXN1 ATXN10 BRD3OS CBFA2T2 CDC45 CDK10 CEP85 CTNNA1 CYP2E1 DBH DR1 DTNB FRZB HLF HLTF HOMER2 IMPG1 INTS9
LMO4 MAP1LC3B MARS1 NOTCH1 NPR1 NUBP2 ODR4 P4HA2 PCLAF PRPF18 RAD50 SLC5A6 TAF1A TOR1AIP1 TRIM13 ZKSCAN5

Down-regulated or lower (39):
- ABCD1 (ATP binding cassette subfamily D member 1)
- ACO2 (aconitase 2)
- ADCY2 (adenylate cyclase 2)
- ADRA1A (adrenoceptor alpha 1A)
- AGXT (alanine--glyoxylate aminotransferase)
- ALDH6A1 (aldehyde dehydrogenase 6 family member A1)
- AMPD1 (adenosine monophosphate deaminase 1)
- ANXA2P2 (annexin A2 pseudogene 2)
- ARHGAP25 (Rho GTPase activating protein 25)
- ATAD2 (ATPase family AAA domain containing 2)
- ATF7IP (activating transcription factor 7 interacting protein)
- B3GALT1 (beta-1,3-galactosyltransferase 1)
- BLK (BLK proto-oncogene, Src family tyrosine kinase)
- BRD4 (bromodomain containing 4)
- CCL19 (C-C motif chemokine ligand 19)
- CCNC (cyclin C)
- CD7 (CD7 molecule)
- CHD5 (chromodomain helicase DNA binding protein 5)
- COPS8 (COP9 signalosome subunit 8)
- CPNE3 (copine 3)
- CREM (cAMP responsive element modulator)
- DHRS2 (dehydrogenase/reductase 2)
- DIDO1 (death inducer-obliterator 1)
- DPYD (dihydropyrimidine dehydrogenase)
- FAM184A (family with sequence similarity 184 member A)
- H2BC8 (H2B clustered histone 8)
- MFNG (MFNG O-fucosylpeptide 3-beta-N-acetylglucosaminyltransferase)
- NFIB (nuclear factor I B)
- OXA1L (OXA1L mitochondrial inner membrane insertase)
- PKP3 (plakophilin 3)
- PLXND1 (plexin D1)
- PPID (peptidylprolyl isomerase D)
- PROS1 (protein S)
- PTK2B (protein tyrosine kinase 2 beta)
- RRN3 (RNA polymerase I transcription factor RRN3)
- SNHG20 (small nucleolar RNA host gene 20)
- TFDP1 (transcription factor Dp-1)
- TIAM1 (TIAM Rac1 associated GEF 1)
- TIPARP (TCDD inducible poly(ADP-ribose) polymerase)
